Procainamide (hydrochloride)_NCI-H23
Homo sapiens, Harmonizome dataset Tahoe Therapeutics Tahoe 100M Perturbation Atlas

Procainamide (hydrochloride) perturbation in NCI-H23 cell line (Tahoe Therapeutics)

Set type: drug perturbation
Association: gene-drug perturbation associations by differential expression of gene following drug perturbation
Measurement: gene expression by RNA-seq

Increased expression (100):
- HSP90AB1 (heat shock protein 90 alpha family class B member 1)
- TFPI2 (tissue factor pathway inhibitor 2)
- PABPC1 (poly(A) binding protein cytoplasmic 1)
- NPM1 (nucleophosmin 1)
- CALM2 (calmodulin 2)
- TPI1 (triosephosphate isomerase 1)
- TOP2A (DNA topoisomerase II alpha)
- TXNRD1 (thioredoxin reductase 1)
- HSP90AA1 (heat shock protein 90 alpha family class A member 1)
- TM4SF1 (transmembrane 4 L six family member 1)
- MKI67 (marker of proliferation Ki-67)
- STAT1 (signal transducer and activator of transcription 1)
- KPNA4 (karyopherin subunit alpha 4)
- RPL23 (ribosomal protein L23)
- MIS18BP1 (MIS18 binding protein 1)
- YWHAE (tyrosine 3-monooxygenase/tryptophan 5-monooxygenase activation protein epsilon)
- NAP1L1 (nucleosome assembly protein 1 like 1)
- NIPBL (NIPBL cohesin loading factor)
- HNRNPU (heterogeneous nuclear ribonucleoprotein U)
- RPS2 (ribosomal protein S2)
- KLF6 (KLF transcription factor 6)
- SMC4 (structural maintenance of chromosomes 4)
- MARCHF4 (membrane associated ring-CH-type finger 4)
- RPL12 (ribosomal protein L12)
- HSPD1 (heat shock protein family D (Hsp60) member 1)
- PPP2R5E (protein phosphatase 2 regulatory subunit B'epsilon)
- NFAT5 (nuclear factor of activated T cells 5)
- PRRC2C (proline rich coiled-coil 2C)
- RTN4 (reticulon 4)
- DLGAP5 (DLG associated protein 5)
- ITGA2 (integrin subunit alpha 2)
- DENR (density regulated re-initiation and release factor)
- RPS8 (ribosomal protein S8)
- XPO1 (exportin 1)
- IPO7 (importin 7)
- SBNO1 (strawberry notch homolog 1)
- RPL21 (ribosomal protein L21)
- ARL6IP1 (ARL6 interacting reticulophagy regulator 1)
- CIP2A (cellular inhibitor of PP2A)
- RPL11 (ribosomal protein L11)
- TPX2 (TPX2 microtubule nucleation factor)
- RPS7 (ribosomal protein S7)
- CENPF (centromere protein F)
- RPS3 (ribosomal protein S3)
- NFE2L2 (NFE2 like bZIP transcription factor 2)
- NUCKS1 (nuclear casein kinase and cyclin dependent kinase substrate 1)
- KCNQ5 (potassium voltage-gated channel subfamily Q member 5)
- SRRM1 (serine and arginine repetitive matrix 1)
- SP3 (Sp3 transcription factor)
- SSB (small RNA binding exonuclease protection factor La)
- ZNF292 (zinc finger protein 292)
- CHD1 (chromodomain helicase DNA binding protein 1)
- PUM2 (pumilio RNA binding family member 2)
- PTGES3 (prostaglandin E synthase 3)
- SIPA1L1 (signal induced proliferation associated 1 like 1)
- DIAPH3 (diaphanous related formin 3)
- LDHB (lactate dehydrogenase B)
- PA2G4 (proliferation-associated 2G4)
- RUSC2 (RUN and SH3 domain containing 2)
- KIF5B (kinesin family member 5B)
- EIF3A (eukaryotic translation initiation factor 3 subunit A)
- VMP1 (vacuole membrane protein 1)
- PPM1L (protein phosphatase, Mg2+/Mn2+ dependent 1L)
- PHIP (PHIP subunit of CUL4-Ring ligase complex)
- ANP32B (acidic nuclear phosphoprotein 32 family member B)
- CTTNBP2NL (CTTNBP2 N-terminal like)
- MELK (maternal embryonic leucine zipper kinase)
- MATR3 (matrin 3)
- ZMYM2 (zinc finger MYM-type containing 2)
- SGO2 (shugoshin 2)
- CSE1L (chromosome segregation 1 like)
- BZW1 (basic leucine zipper and W2 domains 1)
- RPS12 (ribosomal protein S12)
- NUP153 (nucleoporin 153)
- ATAD2 (ATPase family AAA domain containing 2)
- MEMO1 (mediator of cell motility 1)
- EIF4B (eukaryotic translation initiation factor 4B)
- CKAP5 (cytoskeleton associated protein 5)
- RPL18 (ribosomal protein L18)
- CDK17 (cyclin dependent kinase 17)
- RPS21 (ribosomal protein S21)
- PTPN12 (protein tyrosine phosphatase non-receptor type 12)
- BNIP3 (BCL2 interacting protein 3)
- TUBA1B (tubulin alpha 1b)
- PRKDC (protein kinase, DNA-activated, catalytic subunit)
- PGK1 (phosphoglycerate kinase 1)
- UBE2K (ubiquitin conjugating enzyme E2 K)
- NCAPD2 (non-SMC condensin I complex subunit D2)
- RRM2 (ribonucleotide reductase regulatory subunit M2)
- TOP2B (DNA topoisomerase II beta)
- RPS16 (ribosomal protein S16)
- CENPE (centromere protein E)
- KIF2C (kinesin family member 2C)
- RPS15 (ribosomal protein S15)
- CKAP2 (cytoskeleton associated protein 2)
- GMPS (guanosine monophosphate synthase)
- SLC25A3 (solute carrier family 25 member 3)
- ANLN (anillin, actin binding protein)
- MYL12B (myosin light chain 12B)
- OGA (O-GlcNAcase)

Decreased expression (100):
- ITPR2 (inositol 1,4,5-trisphosphate receptor type 2)
- ERO1A (endoplasmic reticulum oxidoreductase 1 alpha)
- COPA (coat protein complex I subunit alpha)
- SCD (stearoyl-CoA desaturase)
- HSPA5 (heat shock protein family A (Hsp70) member 5)
- ZCCHC7 (zinc finger CCHC-type containing 7)
- AFF3 (ALF transcription elongation factor 3)
- HSP90B1 (heat shock protein 90 beta family member 1)
- EGR1 (early growth response 1)
- TANC2 (tetratricopeptide repeat, ankyrin repeat and coiled-coil containing 2)
- THSD4 (thrombospondin type 1 domain containing 4)
- ATXN1 (ataxin 1)
- MTHFD1L (methylenetetrahydrofolate dehydrogenase (NADP+ dependent) 1 like)
- P4HB (prolyl 4-hydroxylase subunit beta)
- SHANK2 (SH3 and multiple ankyrin repeat domains 2)
- EGFR (epidermal growth factor receptor)
- GFPT1 (glutamine--fructose-6-phosphate transaminase 1)
- AKAP9 (A-kinase anchoring protein 9)
- GBE1 (1,4-alpha-glucan branching enzyme 1)
- AGAP1 (ArfGAP with GTPase domain, ankyrin repeat and PH domain 1)
- PYGL (glycogen phosphorylase L)
- CANX (calnexin)
- FTH1 (ferritin heavy chain 1)
- KCNMA1 (potassium calcium-activated channel subfamily M alpha 1)
- EEF2 (eukaryotic translation elongation factor 2)
- RERE (arginine-glutamic acid dipeptide repeats)
- POTEF (POTE ankyrin domain family member F)
- MCL1 (MCL1 apoptosis regulator, BCL2 family member)
- EPAS1 (endothelial PAS domain protein 1)
- GOLGB1 (golgin B1)
- RAB7A (RAB7A, member RAS oncogene family)
- PTPRN2 (protein tyrosine phosphatase receptor type N2)
- PDE10A (phosphodiesterase 10A)
- HLA-B (major histocompatibility complex, class I, B)
- OSMR (oncostatin M receptor)
- PRH1 (proline rich protein HaeIII subfamily 1)
- PRKCE (protein kinase C epsilon)
- RNF213 (ring finger protein 213)
- HYOU1 (hypoxia up-regulated 1)
- CALR (calreticulin)
- SHC1 (SHC adaptor protein 1)
- PDIA3 (protein disulfide isomerase family A member 3)
- AKAP12 (A-kinase anchoring protein 12)
- ACTN1 (actinin alpha 1)
- CAMKMT (calmodulin-lysine N-methyltransferase)
- IGF2 (insulin like growth factor 2)
- TPM2 (tropomyosin 2)
- SVIL (supervillin)
- RAD51B (RAD51 paralog B)
- TAPBP (TAP binding protein)
- LMAN1 (lectin, mannose binding 1)
- ZBTB20 (zinc finger and BTB domain containing 20)
- AEBP2 (AE binding protein 2)
- EIF4G3 (eukaryotic translation initiation factor 4 gamma 3)
- EML4 (EMAP like 4)
- RSF1 (remodeling and spacing factor 1)
- PDE4D (phosphodiesterase 4D)
- GPATCH2L (G-patch domain containing 2 like)
- HLA-A (major histocompatibility complex, class I, A)
- ZNF207 (zinc finger protein 207)
- FLNA (filamin A)
- GNB1 (G protein subunit beta 1)
- HSPA9 (heat shock protein family A (Hsp70) member 9)
- RPL35A (ribosomal protein L35a)
- PKM (pyruvate kinase M1/2)
- TBC1D22A (TBC1 domain family member 22A)
- PHLDA1 (pleckstrin homology like domain family A member 1)
- HDAC4 (histone deacetylase 4)
- PDIA5 (protein disulfide isomerase family A member 5)
- SND1 (staphylococcal nuclease and tudor domain containing 1)
- SOS2 (SOS Ras/Rho guanine nucleotide exchange factor 2)
- PPDPF (pancreatic progenitor cell differentiation and proliferation factor)
- UBAP2L (ubiquitin associated protein 2 like)
- FOS (Fos proto-oncogene, AP-1 transcription factor subunit)
- PATJ (PATJ crumbs cell polarity complex component)
- ATF6 (activating transcription factor 6)
- CUX1 (cut like homeobox 1)
- RYR3 (ryanodine receptor 3)
- MON2 (MON2 regulator of endosome-to-Golgi trafficking)
- EXOC4 (exocyst complex component 4)
- NBAS (NBAS subunit of NRZ tethering complex)
- FMNL2 (formin like 2)
- LOC102724023 (glutamine amidotransferase class 1 domain containing 3B)
- ATP2A2 (ATPase sarcoplasmic/endoplasmic reticulum Ca2+ transporting 2)
- PPFIBP1 (PPFIB scaffold protein 1)
- HELZ2 (helicase with zinc finger 2)
- PRELID2 (PRELI domain containing 2)
- KDM2A (lysine demethylase 2A)
- MARCKS (myristoylated alanine rich protein kinase C substrate)
- INTS6 (integrator complex subunit 6)
- KIRREL1 (kirre like nephrin family adhesion molecule 1)
- CAMTA1 (calmodulin binding transcription activator 1)
- WNT2B (Wnt family member 2B)
- KDM4B (lysine demethylase 4B)
- APLP2 (amyloid beta precursor like protein 2)
- CACNA1A (calcium voltage-gated channel subunit alpha1 A)
- DDIT3 (DNA damage inducible transcript 3)
- DOCK1 (dedicator of cytokinesis 1)
- GON4L (gon-4 like)
- SMAD3 (SMAD family member 3)
